Organism: Homo sapiens
Source: Harmonizome dataset Tahoe Therapeutics Tahoe 100M Perturbation Atlas
Set type: drug perturbation
Association: gene-drug perturbation associations by differential expression of gene following drug perturbation
Measurement: gene expression by RNA-seq

Increased expression (100):
HSP90B1, N4BP2L2, RAD51B, SLC7A11, EIF1, ANKRD11, OGA, HSPA5, IMMP2L, GOLGA4, LRBA, PRELID2, SRRM2, GFPT1, EEF1A1, ZNF638, PGK1, ANK3, PRRC2C, CANX, GARS1, KDM4C, EIF4B, WSB1, MBNL2,
MTHFD2, HELZ, RERE, ATXN1, TAF15, PCBP2, RPS6, DSCAM, ERO1A, GIGYF2, EXOC4, AGAP1, UBR5, TMTC2, PDIA4, SETD5, FNDC3B, METTL15, PHF3, RBM33, ZNF292, MPRIP, LUC7L3, CTBP2, MAP4,
NEBL, RPL23, NACA, SOS1, PNISR, IARS1, RPL4, PDIA3, PCCA, FNBP4, ESRP1, EPB41, RPL11, TMF1, EXOC6B, KIAA1217, PDIA6, TNRC6B, HDLBP, REV3L, GANAB, EP300, AKAP9, HOXB3, PIP5K1A,
MNAT1, RARS1, BBX, B2M, HYOU1, MBD5, MATR3, BTBD9, NUCB2, NUMA1, ZNF148, SRSF11, DNHD1, MINDY2, CDC42BPA, VPS13B, TNKS, OGT, CPEB3, ACBD6, C6orf62, MON2, GOLGB1, NFE2L1, YARS1

Decreased expression (100):
- FAT1 (FAT atypical cadherin 1)
- HSP90AA1 (heat shock protein 90 alpha family class A member 1)
- EZR (ezrin)
- GAPDH (glyceraldehyde-3-phosphate dehydrogenase)
- AHNAK (AHNAK nucleoprotein)
- PTMA (prothymosin alpha)
- ERRFI1 (ERBB receptor feedback inhibitor 1)
- TPM4 (tropomyosin 4)
- PKM (pyruvate kinase M1/2)
- ARF4 (ARF GTPase 4)
- MKI67 (marker of proliferation Ki-67)
- PHLDA1 (pleckstrin homology like domain family A member 1)
- EGR1 (early growth response 1)
- NFAT5 (nuclear factor of activated T cells 5)
- MCL1 (MCL1 apoptosis regulator, BCL2 family member)
- TMSB10 (thymosin beta 10)
- SLC2A3 (solute carrier family 2 member 3)
- KRT18 (keratin 18)
- NDRG1 (N-myc downstream regulated 1)
- TOP2A (DNA topoisomerase II alpha)
- TXNRD1 (thioredoxin reductase 1)
- POTEF (POTE ankyrin domain family member F)
- LDHA (lactate dehydrogenase A)
- ENO1 (enolase 1)
- DCBLD2 (discoidin, CUB and LCCL domain containing 2)
- VCL (vinculin)
- KRT19 (keratin 19)
- ARL6IP1 (ARL6 interacting reticulophagy regulator 1)
- JUN (Jun proto-oncogene, AP-1 transcription factor subunit)
- S100A10 (S100 calcium binding protein A10)
- FRMD5 (FERM domain containing 5)
- ANXA2 (annexin A2)
- RAB7A (RAB7A, member RAS oncogene family)
- KLF6 (KLF transcription factor 6)
- CCND1 (cyclin D1)
- HMGA1 (high mobility group AT-hook 1)
- KRT8 (keratin 8)
- NQO1 (NAD(P)H quinone dehydrogenase 1)
- FOS (Fos proto-oncogene, AP-1 transcription factor subunit)
- MT2A (metallothionein 2A)
- RHOA (ras homolog family member A)
- EGFR (epidermal growth factor receptor)
- PRKDC (protein kinase, DNA-activated, catalytic subunit)
- TUBA1B (tubulin alpha 1b)
- VMP1 (vacuole membrane protein 1)
- PRAG1 (PEAK1 related, kinase-activating pseudokinase 1)
- SDC4 (syndecan 4)
- SERPINB1 (serpin family B member 1)
- CDCP1 (CUB domain containing protein 1)
- ITGA2 (integrin subunit alpha 2)
- UBE2E2 (ubiquitin conjugating enzyme E2 E2)
- ACTN4 (actinin alpha 4)
- SERINC5 (serine incorporator 5)
- SMC4 (structural maintenance of chromosomes 4)
- NUP50 (nucleoporin 50)
- LOC102724023 (glutamine amidotransferase class 1 domain containing 3B)
- TUBB (tubulin beta class I)
- HNRNPA2B1 (heterogeneous nuclear ribonucleoprotein A2/B1)
- TEAD1 (TEA domain transcription factor 1)
- SLC38A1 (solute carrier family 38 member 1)
- LSR (lipolysis stimulated lipoprotein receptor)
- HMGB2 (high mobility group box 2)
- BCL2L1 (BCL2 like 1)
- KDM7A (lysine demethylase 7A)
- CADPS (calcium dependent secretion activator)
- YWHAZ (tyrosine 3-monooxygenase/tryptophan 5-monooxygenase activation protein zeta)
- ASPH (aspartate beta-hydroxylase)
- HSP90AB1 (heat shock protein 90 alpha family class B member 1)
- GPRC5A (G protein-coupled receptor class C group 5 member A)
- ACTG1 (actin gamma 1)
- HMGA2 (high mobility group AT-hook 2)
- NT5DC3 (5'-nucleotidase domain containing 3)
- CENPF (centromere protein F)
- CALM2 (calmodulin 2)
- S100A6 (S100 calcium binding protein A6)
- DDX5 (DEAD-box helicase 5)
- AKAP12 (A-kinase anchoring protein 12)
- ECT2 (epithelial cell transforming 2)
- CD55 (CD55 molecule (Cromer blood group))
- EIF3A (eukaryotic translation initiation factor 3 subunit A)
- ITGB4 (integrin subunit beta 4)
- SLC2A1 (solute carrier family 2 member 1)
- ASPM (assembly factor for spindle microtubules)
- RCOR1 (REST corepressor 1)
- EHBP1 (EH domain binding protein 1)
- TUBB4B (tubulin beta 4B class IVb)
- ADGRG6 (adhesion G protein-coupled receptor G6)
- ITPRID2 (ITPR interacting domain containing 2)
- DIAPH3 (diaphanous related formin 3)
- PABPC1 (poly(A) binding protein cytoplasmic 1)
- PPFIBP1 (PPFIB scaffold protein 1)
- ITGB1 (integrin subunit beta 1)
- BLZF1 (basic leucine zipper nuclear factor 1)
- EIF4A1 (eukaryotic translation initiation factor 4A1)
- DUSP5 (dual specificity phosphatase 5)
- GBE1 (1,4-alpha-glucan branching enzyme 1)
- SLCO1B3 (solute carrier organic anion transporter family member 1B3)
- IER2 (immediate early response 2)
- LMNA (lamin A/C)
- ITPKC (inositol-trisphosphate 3-kinase C)

Gene list: Cabozantinib (S-malate)_HCT15
Cabozantinib (S-malate) perturbation in HCT15 cell line (Tahoe Therapeutics)
